# CPC006 A375 6H-akti-1/2-9.1

Organism: Homo sapiens
Source: Enrichr library LINCS L1000 Chem Pert
Set type: genes differentially expressed after treatment with a drug or compound
Resource: https://clue.io/

Up-regulated or higher (19):
MTMR7 NBR1 SERPINB13 SNAPC3 NCR3 SPINK2 SOD2 ERG28 C5 ULK2 VEGFA MEIS3P1 SRGN MT1G SRC MAP2K2 REEP4 DSG2 NAXD

Down-regulated or lower (6):
ASGR1, BBX, BTD, CHRNA5, CREBBP, CREBZF
